# CRCGN015_HEPG2_48H:J15

Organism: Homo sapiens
Source: Harmonizome dataset Carcinogenome Chemical Perturbation Carcinogenicity Signatures
Set type: small molecule perturbation
Association: gene-small molecule perturbation associations by differential expression of gene following small molecule perturbation
Measurement: gene expression by L1000 assay

n-nitrosodiethylamine 11.14 um perturbation at 48 h in HEPG2 (Carcinogenome)

Increased expression (4):
PRR15L FPGS ICAM3 SNCA

Decreased expression (17):
- HERPUD1 (homocysteine inducible ER protein with ubiquitin like domain 1)
- TXNDC9 (thioredoxin domain containing 9)
- PLIN2 (perilipin 2)
- STARD7 (StAR related lipid transfer domain containing 7)
- ALDH1A1 (aldehyde dehydrogenase 1 family member A1)
- REV1 (REV1 DNA directed polymerase)
- UNC50 (unc-50 inner nuclear membrane RNA binding protein)
- TMEM131 (transmembrane protein 131)
- NPDC1 (neural proliferation, differentiation and control 1)
- TMEM127 (transmembrane protein 127)
- DRC4 (dynein regulatory complex subunit 4)
- COX5B (cytochrome c oxidase subunit 5B)
- PDCL3 (phosducin like 3)
- CXXC1 (CXXC finger protein 1)
- PDCD1 (programmed cell death 1)
- SAP130 (Sin3A associated protein 130)
- TXNL1 (thioredoxin like 1)
